# Idarubicin-4 mg/kg in Saline-Rat-Heart-28d

Organism: Rattus norvegicus
Source: Enrichr library DrugMatrix
Set type: genes differentially expressed in rat or human cells and tissues after a compound
Resource: https://ntp.niehs.nih.gov/drugmatrix/

Up-regulated or higher (293):
Acta1, Adam15, Adamts1, Adi1, Adora3, Adprs, Adss2, Aif1, Ak3, Akr1a1, Ankrd10, Anxa1, Anxa5, Ap1s2, Apoe, Araf, Atp1b1, Atp5mc3, Atp6ap2, Atp6v0b, Bag3, C17h6orf62-ps1, C1qa, C1qb, C1qc,
C2, Cacna2d1, Canx, Capg, Cavin3, Ccdc80, Ccl2, Ccl6, Ccn2, Cd14, Cd36, Cd48, Cd53, Cd63, Cdkn1a, Cep19, Cfl1, Chmp5, Ciao2b, Clic2, Clic5, Clu, Cnppd1, Col4a1, Cops4,
Cox5a, Cox6a2, Cpeb4, Cpt1a, Cpt1b, Cryab, Cs, Csrp1, Csrp3, Cstb, Ctbp1, Ctla2a, Ctss, Dab2ip, Ddc, Dennd5a, Diaph1, Dnpep, Dstn, Dynll1, Eef1b2, Eif2b4, Enc1, Ercc3, Fabp4,
Fam107a, Fam111a, Fat1, Fhl1, Flna, Gadd45a, Gask1b, Gbp2, Gda, Gdi2, Git2, Glod5, Glul, Gnao1, Golga7, Gpc1, Gpihbp1, Gpnmb, Grn, Gyg1, Hadh, Hectd1, Hipk1, Hk1, Hltf,
Hmgn1, Hnrnpa1, Hnrnpf, Hnrnpm, Hprt1, Hspa8, Hspb6, Hspb7, Hspb8, Ifit3, Ifngr1, Il2rg, Il6st, Ipo7, Irf7, Irx4, Ivns1abp, Jup, Kank1, Klc1, Klhl41, Pnp, Ldhal1, Lgals3, Lgals3bp,
Lilrb4, Lmcd1, Lmod2, LOC100910973, LOC120101643, Lrrfip1, Lyve1, Lyz2, Maf1, Map1a, Mdh2, Mfge8, Mgmt, Mgp, Mmp2, Mrfap1, Mrpl18, Myh9, Myo9b, Ndrg4, Nexn, Nfe2l2, Nid2, Nlgn2, Npm1,
Nus1, Oas1k, P4hb, Pabir1, Pacc1, Pacsin2, Palm2akap2, Pccb, Pcolce, Pde4dip, Pdk4, Pdlim1, Pdlim3, Pdlim5, Pecr, Pfdn1, Pgm1, Pgm5, Phlda3, Pkig, Plat, Plbd2, Plcg1, Plk2, Plpbp,
Pmpca, Pnpla2, Popdc2, Postn, Ppfibp1, Ppm1b, Ppp1cb, Ppp1r3c, Ppp2ca, Prdx1, Prdx2, Psma5, Psmd2, Psme2, Ptpn11, Pyroxd2, Rab11a, Ran, Rbbp6, Rbm39, RGD1561181, Rhoa, Rhoc, Rhot1, Rnase4,
Rpl10, Rpl10a, Rpl12, Rpl23, Rpl39, Rps11, Rps15, Rps19, Rps20, Rps6, Rpsa, RT1-Da, Rtn4, S100a4, Samd9, Scp2, Sdcbp, Sec11a, Sec11c, Selenof, Selenop, Serp1, Serping1, Sert1, Sf3b2,
Sh3bgrl3, Shisa5, Skap2, Slc16a1, Smad5, Snx3, Sorbs1, Sorbs2, Spon1, Srsf5, Ssbp2, Stard7, Stat2, Stat3, Stk10, Stmn1, Sypl1, Tagln2, Tceal8, Tceal9, Tcp1, Tcp11l2, Tgm2, Timp2, Tjp1,
Tln1, Tmed10, Tmed9, Tmem126a, Tmem256, Tmem65, Tmem9b, Tmod1, Tnfaip1, Tnfrsf12a, Tnrc6a, Tns1, Tpm2, Tpm4, Triobp, Tsc22d1, Tspan3, Tuba1b, Tubb4b, Tubb5, Txn1, Txndc12, Txnip, Tyrobp, Uba2,
Ube2b, Ube2j2, Urgcp, Use1, Usp14, Usp18, Vamp5, Vdac2, Vim, Vmp1, Vwf, Wdr83os, Wls, Xirp1, Xpo1, Ywhah, Zfp36l1, Zfp36l2

Down-regulated or lower (307):
Gpsm1, Scn7a, Ddit4l, Iqsec2, Ppp1r18, Prpf39, Anpep, Urod, Tfrc, Echs1, Ivd, Sar1b, Rnh1, Fech, Hmga2, Acot13, Ccng1, Pmm2, Mef2a, Chpt1, Doc2g, Acss2, Rxrg, Nme2, Snn,
Ndufaf8, Atp5f1a, Mtch2, Alas1, LOC120102456, Fhl2, Banf1, Coq7, Mpc1, Ybx1, Tigar, Prph, Tomm22, Ngdn, Dhrs11, Tmem134, Kgd4, Fth1, Pkdcc, Cox7b, Myl3, Ndufb7, Hopx, Dsp, Nap1l4,
Ptp4a3, C20h6orf136, Atp5po, Cdv3l1, Kmt5a, Higd2a, Luc7l2, Lrrc4b, Slc4a1ap, Plpp7, Mims1, Tcea3, Nek7, Ube2g1, Acadvl, Rnf10, Mccc1, Lnx1, Cisd3, Slc6a8, Cyb5b, Ndufa10l1, Samm50, Sgcb, Ndufs2,
Sugp2, Trap1, Eci3, Atp5mc1, Lynx1, Macrod1, Pts, Idh3g, Plbd1, Akt2, Suclg1, Lias, Arf4, Timm10, Cisd1, Hspe1, Mpst, Ndufs6, Dmac1, Rab3a, Ugp2, Kat2b, Pln, Ptgis, Swi5,
Isca1, Mrpl3, Churc1, Col4a5, Col6a1, Mybpc3, Cpsf3, Hccs, Gja1, Acads, Agl, Coq3, Slc25a20, Hadhb, Cidea, Arl2bp, Mrps24, Coa5, Gpx3, Nptxr, Tppp3, Mfn2, Timm17a, Raly, Acyp1,
Ndufb5, Asic3, Tle5, Prkar2a, Atp5f1c, Snx33, Ackr3, Dram2, C1h19orf81, Pfkm, Auh, Csde1, Sirt5, Sdhd, Exosc5, Coq10a, Dcn, Mrps5, Egln1, Tmem82, Rd3l, Mrpl41, Decr1, Clpx, Lamp1,
Tmem50b, Btbd1, Pgap6, Uqcrc2, Ldhb, Cox10, Tmem14c, Mrpl4, Aqp7, Sptbn1, Ppif, Cox14, Ppp1r14c, Fh, Atp5mf, Nudt4, Fitm2, Ppa1, Folr1, Atp5mc2, Mrpl15, Ccdc141, Mrps9, Bri3, Rims1,
Ibsp, Tcf4, Penk, Sh3bgr, Rpl6, Mrpl43, Oxa1l, Akr1b1, Cd1d1, Vegfb, Mrpl42, Slc25a3, Rangrf, Col6a3, Eln, Cmbl, Tsc22d4, Arid2, Acadl, Dhrs7c, Park7, Cnpy3, Nudt3, Ltbp4, Ttn,
Rtn2, Ndufb10, Pdk2, Dusp2, Mcrip2, Ube2r2, Ldhd, Acsl1, Mmp15, Actn2, Etfb, Ndufv2, Wsb2, Chchd3, Ndufb11, Alad, Schip1, Sod1, Lamtor1, Ctnnal1, Mdh1, LOC690109, Slc35f5, Vdac3, Mfn1,
Arhgap21, Pxmp2, Rbpms2, Aldh6a1, Ckm, Tmem38a, Atp5pb, Parl, Mrps28, Ciapin1, Napa, Calm2, Timm21, Tpm1, Acadm, Mrps35, Kdelr1, G0s2, Kcnk3, Pcsk6, Pdk1, Amfr, Acaa2, Smpd1, Crat,
Hhatl, Rack1, Spink8, Pofut2, Bmal1, Jam2, Timm23, Fbxo9, Mrpl45, Acat1, Cd74, Mlycd, Ndufb8, Lamtor2, Micos10, Obscn, Igfbp5, Ndufs7, Atp5f1d, Miga2, Hrc, Trnt1, Ndufa5, Fbxw5, Uqcrh,
Bola3, Tnni3, Mrps16, Lrpprc, Lum, Mylk3, Zc3h15-ps3, Usp28, Anp32e, Htra3, Uqcc2, Sdhb, Ndufa3, Cavin2, Mrps30, Phospho1, Nnt, Snw1, Tmcc2, Slc25a4, Cox8b, Tefm, Ubqln4, Kiaa1191, Ephx2,
Mtus1, Tnfsf12, Timm8a1, Rcan2, G3bp2, Cuta, Bckdhb
